Organism: Homo sapiens
Source: Harmonizome dataset LINCS L1000 CMAP CRISPR Knockout Consensus Signatures
Set type: gene perturbation
Association: gene-gene associations by differential expression of gene A following perturbation of gene B
Measurement: gene expression by L1000 assay

Increased expression (249):
HSPA1A, CXCL8, S100A8, RPS4Y1, AKAP12, ASS1, ATF3, JUNB, SERPINE2, INHBA, LCN2, HSPA6, HSPB1, S100P, MVP, FXYD3, S100A9, CXCL1, ALDH1A3, DIPK1A, ST6GALNAC2, TSPAN8, GADD45B, CCL20, EGR1,
MAGEA3, ASNS, ECM1, CFI, IL1B, TNFAIP3, PRAME, MMP7, EFNA1, HSPA2, SAT1, LXN, SERPINB6, REG1A, ADAMTS1, OLFM4, SLC12A2, GATA6, DNAJB1, ETHE1, RHOB, H1-2, CDKN1A, CEACAM6, ID3,
LEF1, SQSTM1, MAGEA1, MAL, SLC2A3, DSP, ELF3, NR4A2, SKIC8, LGALS4, ADD3, RGS2, LGR5, MMD, ENC1, EGR3, H2BC12, KDM5D, MMP1, GSDMB, GULP1, HES1, GOLT1B, NUSAP1, DEPP1,
SST, CD52, HOXB2, SRPX, RAB13, PDZK1IP1, C2CD2, CIAO2B, TFF1, TFPI2, IGFBP2, ZNF83, CHIC2, CX3CR1, FOXF1, MDK, PTGDS, TM4SF1, ALOX5AP, MAGEA12, BAMBI, GDF15, PTPRK, LTB, LGALS3BP,
XBP1, CEMIP, ETFB, EFNB2, BCL3, P4HA2, SCD5, CHI3L1, LIF, G0S2, CRABP2, IER3, CCNG2, FEZ1, HLA-DQA1, AOX1, GPNMB, CHMP2A, GABARAPL1, F13A1, COG2, SERPINA5, PLAT, CNPY3, RALA,
SPINK4, CD99, LAMB1, RETREG1, GPR137B, IER2, HMOX1, IFI44L, MAF, KLHL24, UTP14A, IFI16, DMTF1, DCN, GAS6, RAMP1, CLEC11A, OPHN1, HSD11B1, VCAN, PPP1R15A, LYST, KLF2, ALDH3B2, CAMK2N1,
DLX2, S100A7, SULT1C2, INPP4B, S100A14, ARID4A, CHAC1, COL1A1, RRAS, COQ9, TMEM176B, ZNF586, NCF2, IFI44, DDX3Y, LEPR, DEFB1, CERS6, KDM3A, PIK3C3, IRF7, MAP4K4, GATA2, MOXD1, FXYD5,
VAMP8, DR1, LPAR6, CREM, CAPN3, KLK10, HAMP, SQOR, BECN1, PITX3, ZFP36, PGGHG, TSPAN1, GTPBP8, GLA, IER5, CTSL, GPR37, COX7A1, DKK1, MBNL2, PIK3IP1, CASP10, IFITM2, TCIM,
TMEM230, FA2H, CIAPIN1, CNOT4, STX3, MTMR11, H2AC6, KDM5B, PIN1, HTR2B, TFRC, LY96, GREM1, IGLL1, LILRA2, MYRF, TMBIM1, ABCA8, UQCRC2, TUBA1A, THBS4, PPARG, KRT19, HSPH1, C1S,
C1R, IFITM3, RAB11FIP1, CCNA2, MLPH, RELB, GPATCH2, TMEM147, C3, ZNF302, MRPS16, SULT1A1, NQO1, ZC3H12A, OGA, MICA, JUND, MICALL2, IFIT1, FCGBP, COL6A2, FASTKD5, TRIM38, CHKB

Decreased expression (250):
CADM1, CXCL9, GAPDH, IDO1, NTRK2, CCNF, MPZL2, RRAS2, ZNF395, TXNDC9, IGF2BP3, KIF20A, BLTP2, SDC2, MALL, HMGN3, TSPYL5, SPARCL1, GPC3, WEE1, ITM2A, CRIP2, NAV2, CASP2, ABCB6,
HNRNPA3, SUB1, LRRC15, POSTN, MAP7, CYB561, FZD6, PODXL, MS4A1, AP3S1, GPER1, HACD3, RAB2A, TCF4, FOLR1, TARDBP, TPD52, TMEM41B, KDELR2, MICALL1, PRKD3, FAM3C, STT3A, ZNF512B, SLC39A8,
PPL, LMNB2, KANK1, NUCB2, CD320, EREG, ABCA3, PLXNC1, ATP2A2, NCAPD3, TRIP13, SRD5A1, SKP2, TMED5, SPRED2, PDGFRL, LAMP5, GBP1, PIP, UBE2N, SMC1A, GSTA1, CEP55, TMEM243, ALCAM,
MAD2L1, CP, ATF1, SEPTIN10, UPK1B, TMT1A, LPCAT1, HNRNPH3, AUTS2, PRMT3, PURA, TNKS2, SFTPB, LMO3, MSH2, ATP6V0E2, TFDP1, CIT, RTN3, MIS18A, ICMT, SEH1L, NFIC, ENO1, USP1,
UAP1, EIF2S3, RFC5, RNPS1, PTN, ARHGEF9, NDNF, NT5DC2, DLGAP5, CTR9, CLCA4, CDC6, LRP2, CREB3L2, PBK, H2AZ2, SOX11, SLC19A1, ZDHHC13, ATP13A3, BUB1, WWTR1, PDPK1, CCNE2, ASF1A,
CADPS2, MELK, SLC2A4RG, FOXM1, KRT6A, KIF11, CORO1C, TENT4A, ATP13A2, TMX1, CNNM3, CCDC92, RNF138, CRIP1, CXCL11, CCNC, MTDH, FABP4, LGR4, BTBD2, SHLD2, ANP32E, SIRT3, BAD, SERPINB3,
SYNE2, RAB21, SLC22A5, DEAF1, SLC38A1, RMI1, TRPS1, SERBP1, MAFB, CCNB1, SCARA3, FAM168B, FBXL12, AIM2, CDK2AP2, ADAM10, PER2, GPX3, SEC14L1, CBS, AHDC1, ZBTB16, CELF1, PPIB, CLIC3,
CALR, TP63, TBL1X, SRM, DMD, C4BPA, ID1, DAP, CD72, CDC20, MYBL1, SUV39H1, HNRNPL, THBD, FASN, CLIC2, OXTR, CBX5, PRKAR2A, PPP1R14B, PTDSS1, ARHGAP5, PQBP1, ZBTB35, TBL1XR1,
PAX5, DGKD, MARCKS, PCF11, LRP5, PCOLCE2, CAPN6, CCL8, AQP8, FANCI, CREBZF, CELSR1, SASH1, SNRNP25, MCM3, SFRP1, PPP2R1B, ERO1A, GLTP, PCNT, TNNC1, CCDC86, DDX10, KRR1, CYP26B1,
MGAT2, HNMT, POLA2, EIF5B, HDAC4, ACAT1, NUP107, YTHDF1, MCM4, PITX1, SEC63, TIMM9, PCYOX1, MET, ITGA8, NFIB, ALB, SWAP70, VPS51, ANKRD46, GLS, TBC1D9B, PUS7, ADAMDEC1, SMC4

Set: GTF2H1
general transcription factor IIH, polypeptide 1, 62kDa.  (NCBI Entrez Gene Database, 2965)
Link: https://ncbi.nlm.nih.gov/gene/2965
